SMG5 (DataSet_04_073)
Homo sapiens, KnockTF

Method: differential expression after knockdown or knockout of a transcription factor or cofactor; direction is not given

Most changed genes, in the source's order (500):
ZIC1, APOC4, ZFHX3, POM121L2, GCNT3, NEU4, RAPGEF4, HK3, PAPPA2, MSI1, PKD1L1, PPP4R4, ASPHD2, NLGN4X, SLC6A20, MTRNR2L8, AUTS2, CD163, MSC, MGC16275, RND3, C2orf72, RHBDL3, C9orf153, SCN5A,
SNORA24, FBP2, LRRTM2, CD200R1, LYNX1, FRMD4B, BCL2L14, TNS3, HORMAD1, CPLX3, MPO, OTOF, ESRP2, IL21, PLCH2, RNF135, ZNF829, SIRPB2, UGT2B11, MAGED4B, APC2, CHRM3, TMEM132B, DIP2C, GDAP1L1,
MMP25, ETV7, TPO, DNAH17, PCDHGA11, LSP1, CCNI2, EXD1, ITIH3, KCNQ1, IL1B, ENAM, CRIM1, DISP1, TEX13A, LAMA2, XPNPEP2, PARVG, SOX13, SIPA1L2, GNAT2, CYP46A1, LAMA3, IL12RB1, MCF2L,
ZMYND15, TIAM1, SLFNL1, SNX31, MAGEB18, TGFB2, MYLK2, PDE4D, LIF, IL4, SNORD22, DRC11, DMGDH, CD101, MDH1B, CFAP157, CAGE1, KLKB1, GSDMA, ADAM18, UGT2B7, SLC26A9, NLRP6, SCUBE2, TTC39C,
LMCD1, TEKT5, SULF2, CCDC154, ULK2, IL17D, SEC14L2, BCL11A, ATP13A4, PRDM12, PSTPIP1, CNTNAP4, GBP3, EBI3, PARD6A, MUSTN1, FRY, CKM, CUBN, BTN1A1, KIF1A, MTUS2, SH3RF2, CADM3, DENND2D,
FEV, CLVS1, RP1L1, C17orf107, PRSS50, ZNF660, CD79A, ZNF610, AKR1B10, POU5F1, ALDH7A1, DSCR9, CNFN, EPHA4, CYP2C9, PIK3R5, PADI1, MAP9, HPN, CYP21A2, SPATA13, ETNK2, HAVCR2, DNAJC5G, MSR1,
LIMCH1, HCK, VWF, NECAB1, FST, BMPR1B, NTRK3, PADI3, ST14, HMGA2, SPOCK1, RGMB, TH, FAM43B, EPHA10, FZD9, PCDH18, LCN8, PCDHA3, ABCC6P2, CPA2, LOC100240735, SLFN11, CETP, TSNAXIP1,
IL7R, ELAVL3, FAM66C, TMEFF1, RBMS1, SUN3, ALDH3A2, ARHGEF10L, ZNF890P, XIRP2, NPB, PDCD1, CATSPER4, SLC9A7, PRRG2, UCP3, HLA-DPA1, SYN2, GPR4, GPX5, NCF2, LY86-AS1, GRAMD1B, SCML1, GNA15,
PDZD4, SEMA3C, TUBA3D, CHGB, ANGPT2, OSM, CYTH4, PON3, HHLA2, CDO1, FOXJ1, PPP1R1B, ZNF365, DMRTC2, TRIM50, TMEM47, ACAN, ASB16, OLFML2B, SPATA18, PROK2, SCN3B, LPO, MTNR1A, SIGLEC7,
SP7, DLGAP1, HS6ST2, LRRTM4, PXT1, GPC5, CSF1R, CCDC87, TREML4, ABCA4, LOC100288123, GOLGA6L6, ATP8A2, XAGE5, RPS6KA2, FBLN2, GHRHR, PYY, TAS1R1, CHST15, TMEM176B, SLC6A4, BAIAP2L2, CGA, EMILIN1,
DUSP2, TCF24, FOXG1, NLRP3, LRRN3, KLHL25, ZNF763, SNORA71A, SHD, RPL21P28, CASP14, RASD1, SEC14L4, GARIN1B, NR5A1, SLC13A5, AFAP1L1, MX1, LRRC43, LILRP2, SNX32, GPRC6A, OR52A1, PAX5, TNFRSF25,
RPLP0P2, RBMS2, IL15, ODAD3, ARHGAP30, LRIG1, MOGAT3, FBXO43, TAS2R60, LOC100379224, KRT222, RNASE4, SYT14, TMIE, FOLR2, XAF1, F13B, PDE1C, NAALADL2, H1-7, CAPNS2, COL16A1, FBXO16, GLS2, CEBPE,
PPY, AQP7, PPIL6, ITGAL, MLLT3, ROS1, COL23A1, CREB3L3, GPC1, IRAG1, PPP2R2C, ITGA6, TRIM9, RRN3P2, SLC1A6, GALNT3, CD2, MAN1C1, PROX1, TEK, EGR2, OMG, RNF112, GUCY2D, SNAP25,
KL, MYH11, CCNJL, ADAMTS7, DRD2, FCGR1A, DPYSL4, GLT1D1, ABCA10, GHRL, SLC2A6, PLXDC1, ALB, GJB2, PRRX2, CXXC4, NPR1, GPR34, CD8B, RIMKLA, TRIM72, ZSCAN4, LCK, FOXD4L1, CYP4X1,
ZNF470, DISP3, PCDHA10, LCN6, HES7, MATN2, RIBC1, H2AC4, RUNX1T1, TEKT2, KIRREL2, ACSBG2, SECTM1, CASP4, P4HTM, ENTPD8, OR1F2P, GGNBP1, LOC284344, FHIP1A, SCNN1A, ARHGAP10, MEP1B, CABP1, SERPINA1,
BOLA1, SNORA74A, TBC1D10C, LOC100134368, ZNF214, FGR, HHAT, OAS1, SLC22A13, HAP1, ADAP2, SLIT1, DNAJB13, SPATA31H1, FXYD7, CADPS2, PTGR1, SCN4A, INCA1, FBXW10B, C1orf210, KCTD19, RASAL1, EML5, KCNK7,
RIN1, TMOD4, STMN4, TFAP2C, FCER2, IL4I1, C10orf95, OTOR, MCHR1, IFIT5, SLC28A1, SLC1A7, LRRTM1, SLFN12, PTPRM, KIR3DL2, LOC283299, SLC16A10, LYG2, DDX43, MMP1, PRR5-ARHGAP8, SLC12A5, FGD1, CCNP,
SMAD1, BRSK2, SCRT2, MAPK10, FAM153CP, ZNF497, SCG5, BIRC7, CLDN16, EPO, ETS1, IGFBP3, TMEM171, IGF2, CAMK1D, AGBL4, TAS2R46, ZNF286B, C9orf43, CRYBA2, MFAP3L, NRN1L, SLC4A3, CT45A3, COL9A1,
CXCL10, SYNE1, AGBL2, IQCH, CR2, PROM1, IPCEF1, ANO1, PLEKHA6, FAM171B, SH3RF1, NOD2, SH3PXD2B, DTX3, CC2D2B, OR2AG2, TTR, CDA, ATL1, PMFBP1, PRR7, SUGT1P3, IL17F, SDC2, IGFL2,
ATP1A2, POPDC1, ACSM2B, C2orf15, MAP1LC3A, ZNF516, OR4F21, CT45A1, ATP6V1C2, TMPRSS11B, AKAP3, CATSPER1, ABCB5, YBX2, IFFO1, CDH1, ANKRD44, SMC1B, EDN1, LAMB4, NRCAM, FGL1, KCNA7, CACNG7, APOA4
